Gene list: Beta-Estradiol-150 mg/kg in Corn Oil-Rat-Kidney-3d
Species: Rattus norvegicus
Database: Enrichr library DrugMatrix
Set type: genes differentially expressed in rat or human cells and tissues after a compound
Resource: https://ntp.niehs.nih.gov/drugmatrix/

Up-regulated or higher (275):
Abcb10, Abcd3, Acaa2, Acp5, Acsl4, Acss2, Acta2, Adamts1, Adh1c, Akr1b15, Akr1c14, Akr7a3, Alad, Alg5, Amacr, Ammecr1l, Ankrd13c, Anp32e, Anxa5, Ap2m1, Apcs, Arhgap18, Arl2bp, Atp1b1, Atp5f1a,
Atp5f1c, Atp6v1h, Bckdhb, Bdh2, Bnip3l, Btbd2, C10h5orf15, Ca2, Ccdc126, Ccni, Cd74, Cdc50a, Cdr2, Cebpd, Ces1c, Chd1l, Ciao2b, Cib1, Cisd1, Clns1a, Clta, Cltrn, Cnot2, Cr1l, Creg1,
Crot, Cryz, Ctsh, Ctsl, Cubn, Cwc27, Cxcl16, Ddit4l, Dnpep, Dpp7, Dusp3, Egf, Eif5, Emc3, Entpd4, Epcam, Ermp1, F3, Fads1, Fah, Fam120a, Fam20c, Farsb, Fbl, Fdft1,
Fgl2, Fibp, Fndc3a, G3bp2, Gadd45a, Galnt2, Gatad1, Gclm, Gdf15, Gldc, Glyatl2, Gnmt, Gnptg, Gpm6a, Gpx3, Gsta2, Gstp1, HIAT1, Hif1a, Hmgn3, Hnmt, Hnrnpk, Hsd11b2, Hspa4, Hspa8,
Hspbap1, Hypk, Iah1, Id4, Immt, Ipmk, Irak2, Irf2bpl, Itm2c, Kat2b, Kcnk1, L3hypdh, Lamp1, Laptm4b, Ldhd, Lhpp, LOC120102456, LOC494529, Lrp2, Lrpap1, Lyplal1, Manba, Map4k3, Mapk6, Mettl3,
Mif, Mrfap1, Mrpl17, Mrpl28, Mrpl46, Mrps35, Mrps7, Mtarc2, Mtmr6, Napa, Naxd, Ndufb11, Net1, Nfe2l2, Nid2, Nit1, Nnt, Nomo1, Nptn, Nqo1, Nt5e, Nup214, Odc1, Olig1, Osgin1,
Ostf1, Ovca2, Paqr6, Parl, Pax8, Pcbp4, Pdcd6ip, Pdia3, Per1, Phb2, Phkg1, Pld1, Plpp3, Pmp22, Pnrc1, Polg2, Ppdpf, Ppp1cb, Ppp1r1a, Ppp2ca, Ppp2cb, Prpsap2, Psat1, Psmc1, Psmd12,
Psmd3, Psmd4, Psmd6, Psme3ip1, Psph, Ptcd3, Pts, Purb, Rab6a, Rad23b, Rb1, Rdh10, Rfwd3, RGD1564906, Rheb, Rida, Rnf128, Rnf7, Rpl10, Rpl32, Rps10, Rps17, Rps20, Rps3a, Rps5,
Rps8, Rtl8a, S100a16, Sccpdh, Sdc2, Sec11a, Secisbp2l, Selenoh, Sephs2, Septin4, Serpina10, Serping1, Slc17a5, Slc25a45, Slc35e3, Slc38a3, Slc40a1, Slc49a4, Slc66a2, Slc7a12, Snip1, Snn, Snrnp27, Sostdc1, Sox18,
Spp1, Srd5a1, Ssx2ip, Stt3b, Sub1, Swi5, Sypl1, Tgoln2, Thada, Tle2, Tm9sf1, Tmbim6, Tmed10, Tmed9, Tmem135, Tmem252, Tmem256, Tmem50b, Tnfrsf12a, Tnfrsf9, Tnfsf13, Tor1b, Tpt1, Tsc22d1, Tspan12,
Tspan3, Tspan8, Tst, Txndc12, Txnip, Ube2b, Ubqln1, Ugp2, UGT1A6, Uhrf2, Umod, Upb1, Uqcrh, Use1, Uso1, Vwf, Wbp2, Wdr1, Wdr12, Wls, Xpo7, Xylb, Yipf5, Zfand6, Zfp707l1

Down-regulated or lower (325):
Maf, Vdac2, Txn1, Rpl23, Flna, Ibsp, Cmpk1, Cstb, Gfm1, Btg2, Hoga1, Dao, Htra1, Apoo, Alas2, Slc22a1, Pfdn1, Agxt2, Trappc1, Tfam, Mrps25, Pgk1, Dpp4, Rpl12, Chd4,
Son, Mrps5, Rnf5, Rhoa, Mcrip2, Rarres2, Snx3, Tbca, Mrpl16, Slco1a1, Hipk1, Fmc1, Tff3, Cxxc5, Calm3, Mgll, Ldha, Popdc2, Id3, Lad1, Tmed2, Trim35, Folr1, Hao2, Gsta3,
Igfbp3, Prdx2, Niban2, Hadh, Cox7a2l, Rab29, Zfp36l1, Smad5, Rpl29, C13h1orf115, Proc, Ube2j2, Mcee, Gabarap, Rnf10, Tubb5, Pecr, Eif4g2, Fbln5, Sfrp2, Gucy1b2, Calml4, Tmem126a, Clpx, Atp6v0e2,
Nr2f6, Aifm1, Calb1, Ctsd, Ltap1, Ctdsp1, Atp1b3, Dusp7, Cela1, Mccc1, Selenop, Ahcy, Arf4, Jade1, Chmp5, G0s2, Ddc, Csde1, Ndfip1, Fuom, Ugdh, Ppp1cc, Atp5pb, Pccb, Slc19a1,
Hmga2, Tmed7, Atp5po, Bola3, Micos10, Stmp1, Prdx1, Abhd14b, Gc, C20h6orf136, Gdi2, Atp5mc2, Acadvl, H1f0, Slc7a9, Atp5mc1, Glul, Atp5f1d, Slc22a5, Marcks, Haao, Rbbp7, Cox10, Mtch2, Dio1,
Acadl, Taldo1, LOC302085, Rbp1, Prxl2b, Msrb1, Pttg1ip, Cycs, Slc2a5, Aspg, Pnp, Dcxr, Hadhb, Oxa1l, Mbd3, Sert1, Vkorc1, Prc1, Ndufa5, Rpl39, Aadat, Prlr, Fos, Rhoc, Atp5mc3,
Igsf11, Thnsl2, Gamt, Ndufb5, LOC100125365, Top1, Kgd4, Tmem176a, Esd, Cndp1, Mgp, Stmn1, Eci3, Fbp1, Adi1, Tubb4b, Rnh1, Acadm, Chchd3, Prodh2, Kcna2, Nlgn2, Rdh16, Cyp2e1, Fth1,
Ywhah, Spp2, Tns1, Tacr1, Ndufb10, Pbld1, Scnm1, Echdc2, Mrps12, Hand1, Sat2, Plbd2, Ptgds, Rexo2, Nipsnap1, Pabir1, Pum2, Pxylp1, Sdhb, Ankrd37, Zfp36l2, Mgst1, Acox1, Psmd2, Prkra,
Srsf5, Ndufb8, Sms, Sumo3, Comt, Sesn1, Nrep, Apoe, S100a4, Crtap, Inmt, Slco1a8, Wfdc2, Hpgd, Ephx2, Pold4, Fbxw5, Tardbp, Hspe1, Akr1a1, Cmbl, Defb1, Sptbn1, Igfbp5, Lamtor1,
Slc25a3, Cox7b, Taf11, Ldhal1, Sars1, Golga7, Coa5, Xxylt1, Pgam1, Cisd3, Cdo1, Tmem51, Dpys, Kifc1, Ces1e, Slc25a30, Wdr83os, Idh3g, Tcea3, Gnb1, Adora3, Plac8, Fn3k, Uap1l1, Tagln2,
Cfl1, Pah, Samm50, Snw1, Echs1, Thap3, Pck1, Slc4a4, Pdcd7, Mpp1, Rab3ip, Ppfia4, Rpl6, Furin, Rps19, Acat1, Fmo3, Ren, Pacc1, Bsg, Sult1c2a, Khk, Papss1, Grhpr, Park7,
Klc4, Dram2, Slc37a4, Lamp2, Sc5d, Gstt3, Sparc, Tmlhe, Nat8f3, Prph, Fmo1, Nedd4, Mgat4b, Psmb3, Nr1h3, Herpud1, Uqcrc2, Snx6, Nme2, Prkar2a, Banf1, Btf3, Tmem14c, Lactb2, Fh,
Mpc1, Slc22a2, Rnls, Gatm, Dstn, Atp6v1c1, Plpp2, Slc22a12, Kiaa1191, Ncbp1, Fahd1, Plpp6, Bkgd, Acsl3, Hbs1l, Tuba1b, Maf1, Ndufa10l1, Cyb5a, Anpep, Tpp1, Ctbp1, Nlrp6, Acsm2, Nudt16l1
